Organism: Homo sapiens
Source: Enrichr library LINCS L1000 Chem Pert
Set type: genes differentially expressed after treatment with a drug or compound
Resource: https://clue.io/

Up-regulated or higher (113):
- RB1CC1 (RB1 inducible coiled-coil 1)
- MIR22HG (MIR22 host gene)
- TIMM22 (translocase of inner mitochondrial membrane 22)
- KRT7 (keratin 7)
- ATP8B1 (ATPase phospholipid transporting 8B1)
- LRRFIP1 (LRR binding FLII interacting protein 1)
- F2RL1 (F2R like trypsin receptor 1)
- BCL10 (BCL10 immune signaling adaptor)
- MAP1LC3B (microtubule associated protein 1 light chain 3 beta)
- KRT19 (keratin 19)
- CCN1 (cellular communication network factor 1)
- DUSP22 (dual specificity phosphatase 22)
- SFN (stratifin)
- VPS37B (VPS37B subunit of ESCRT-I)
- PLAU (plasminogen activator, urokinase)
- DDIT3 (DNA damage inducible transcript 3)
- NT5E (5'-nucleotidase ecto)
- STX1A (syntaxin 1A)
- FHL2 (four and a half LIM domains 2)
- MSN (moesin)
- ABCC3 (ATP binding cassette subfamily C member 3)
- INPP1 (inositol polyphosphate-1-phosphatase)
- GLS (glutaminase)
- MMP3 (matrix metallopeptidase 3)
- HSPA6 (heat shock protein family A (Hsp70) member 6)
- TOMM34 (translocase of outer mitochondrial membrane 34)
- ICAM2 (intercellular adhesion molecule 2)
- EFNB2 (ephrin B2)
- ARAP2 (ArfGAP with RhoGAP domain, ankyrin repeat and PH domain 2)
- RIOK3 (RIO kinase 3)
- FOSL1 (FOS like 1, AP-1 transcription factor subunit)
- ELOVL6 (ELOVL fatty acid elongase 6)
- GPX2 (glutathione peroxidase 2)
- COL10A1 (collagen type X alpha 1 chain)
- ITGA6 (integrin subunit alpha 6)
- SLC44A4 (solute carrier family 44 member 4)
- NOS3 (nitric oxide synthase 3)
- ENTPD4 (ectonucleoside triphosphate diphosphohydrolase 4)
- MVP (major vault protein)
- EGR1 (early growth response 1)
- KCTD12 (potassium channel tetramerization domain containing 12)
- LDLR (low density lipoprotein receptor)
- CDKN1C (cyclin dependent kinase inhibitor 1C)
- TXNRD1 (thioredoxin reductase 1)
- AKR1C1 (aldo-keto reductase family 1 member C1)
- MMP1 (matrix metallopeptidase 1)
- STAT6 (signal transducer and activator of transcription 6)
- PRNP (prion protein (Kanno blood group))
- NCF2 (neutrophil cytosolic factor 2)
- RSRP1 (arginine and serine rich protein 1)
- AREG (amphiregulin)
- FDFT1 (farnesyl-diphosphate farnesyltransferase 1)
- VCL (vinculin)
- TGFBR2 (transforming growth factor beta receptor 2)
- CLEC2B (C-type lectin domain family 2 member B)
- SMAD3 (SMAD family member 3)
- VIM (vimentin)
- AKR1B10 (aldo-keto reductase family 1 member B10)
- HSPH1 (heat shock protein family H (Hsp110) member 1)
- SLC20A1 (solute carrier family 20 member 1)
- STX3 (syntaxin 3)
- IRAG2 (inositol 1,4,5-triphosphate receptor associated 2)
- DUSP3 (dual specificity phosphatase 3)
- GCNT3 (glucosaminyl (N-acetyl) transferase 3, mucin type)
- THBD (thrombomodulin)
- ISG20 (interferon stimulated exonuclease gene 20)
- HMGA1 (high mobility group AT-hook 1)
- MBNL1 (muscleblind like splicing regulator 1)
- DUSP6 (dual specificity phosphatase 6)
- LPIN1 (lipin 1)
- NQO1 (NAD(P)H quinone dehydrogenase 1)
- CYP51A1 (cytochrome P450 family 51 subfamily A member 1)
- TM4SF1 (transmembrane 4 L six family member 1)
- VNN1 (vanin 1)
- GPRC5A (G protein-coupled receptor class C group 5 member A)
- AAK1 (AP2 associated kinase 1)
- WDR45 (WD repeat domain 45)
- GRB10 (growth factor receptor bound protein 10)
- KLF10 (KLF transcription factor 10)
- CYP1A1 (cytochrome P450 family 1 subfamily A member 1)
- GADD45A (growth arrest and DNA damage inducible alpha)
- KLHL21 (kelch like family member 21)
- SQLE (squalene epoxidase)
- LRP10 (LDL receptor related protein 10)
- CRISPLD2 (cysteine rich secretory protein LCCL domain containing 2)
- NPC1 (NPC intracellular cholesterol transporter 1)
- SDCBP (syndecan binding protein)
- NR1D2 (nuclear receptor subfamily 1 group D member 2)
- KYNU (kynureninase)
- HMGCS1 (3-hydroxy-3-methylglutaryl-CoA synthase 1)
- PIK3IP1 (phosphoinositide-3-kinase interacting protein 1)
- HMGCR (3-hydroxy-3-methylglutaryl-CoA reductase)
- UTP14A (UTP14A small subunit processome component)
- CXCL8 (C-X-C motif chemokine ligand 8)
- HTATIP2 (HIV-1 Tat interactive protein 2)
- CTTN (cortactin)
- SAT1 (spermidine/spermine N1-acetyltransferase 1)
- ME1 (malic enzyme 1)
- CD55 (CD55 molecule (Cromer blood group))
- MAP1B (microtubule associated protein 1B)
- SLC2A3 (solute carrier family 2 member 3)
- SLC35F2 (solute carrier family 35 member F2)
- GABRP (gamma-aminobutyric acid type A receptor subunit pi)
- RGS16 (regulator of G protein signaling 16)
- SWAP70 (switching B cell complex subunit SWAP70)
- PRSS2 (serine protease 2)
- MAFF (MAF bZIP transcription factor F)
- SQSTM1 (sequestosome 1)
- ADAM8 (ADAM metallopeptidase domain 8)
- SOX4 (SRY-box transcription factor 4)
- HSPA1A (heat shock protein family A (Hsp70) member 1A)
- ELK3 (ETS transcription factor ELK3)
- N4BP2L2 (NEDD4 binding protein 2 like 2)

Down-regulated or lower (135):
- MCM2 (minichromosome maintenance complex component 2)
- C5 (complement C5)
- STMN1 (stathmin 1)
- FANCG (FA complementation group G)
- PDIA4 (protein disulfide isomerase family A member 4)
- DLGAP5 (DLG associated protein 5)
- MAGED1 (MAGE family member D1)
- FGFR3 (fibroblast growth factor receptor 3)
- MCM5 (minichromosome maintenance complex component 5)
- MYH10 (myosin heavy chain 10)
- CENPU (centromere protein U)
- MYCBP (MYC binding protein)
- SMAD1 (SMAD family member 1)
- CITED2 (Cbp/p300 interacting transactivator with ED-rich tail 2)
- MAD2L1 (mitotic arrest deficient 2 like 1)
- PCNA (proliferating cell nuclear antigen)
- MCM4 (minichromosome maintenance complex component 4)
- RNASE4 (ribonuclease A family member 4)
- FEN1 (flap structure-specific endonuclease 1)
- RFC5 (replication factor C subunit 5)
- MKI67 (marker of proliferation Ki-67)
- IDH2 (isocitrate dehydrogenase (NADP(+)) 2)
- CDK1 (cyclin dependent kinase 1)
- NEK2 (NIMA related kinase 2)
- APOH (apolipoprotein H)
- CAV1 (caveolin 1)
- COL1A2 (collagen type I alpha 2 chain)
- AGT (angiotensinogen)
- MAOB (monoamine oxidase B)
- HNMT (histamine N-methyltransferase)
- AKR7A2 (aldo-keto reductase family 7 member A2)
- NPY1R (neuropeptide Y receptor Y1)
- COL3A1 (collagen type III alpha 1 chain)
- TSPAN6 (tetraspanin 6)
- COL1A1 (collagen type I alpha 1 chain)
- GINS2 (GINS complex subunit 2)
- CEP70 (centrosomal protein 70)
- CFI (complement factor I)
- SPARC (secreted protein acidic and cysteine rich)
- ALDH3A2 (aldehyde dehydrogenase 3 family member A2)
- ENPP2 (ectonucleotide pyrophosphatase/phosphodiesterase 2)
- PHGDH (phosphoglycerate dehydrogenase)
- PRIM1 (DNA primase subunit 1)
- LMNB1 (lamin B1)
- GATM (glycine amidinotransferase)
- PTTG1 (PTTG1 regulator of sister chromatid separation, securin)
- COPB2 (coat protein complex I subunit beta 2)
- SPC25 (SPC25 component of NDC80 kinetochore complex)
- NCAPH (non-SMC condensin I complex subunit H)
- CCND1 (cyclin D1)
- H2AX (H2A.X variant histone)
- RRM2 (ribonucleotide reductase regulatory subunit M2)
- TOP2A (DNA topoisomerase II alpha)
- TMSB15A (thymosin beta 15A)
- CDC25A (cell division cycle 25A)
- CARHSP1 (calcium regulated heat stable protein 1)
- MELK (maternal embryonic leucine zipper kinase)
- LRRC17 (leucine rich repeat containing 17)
- PPP1R3C (protein phosphatase 1 regulatory subunit 3C)
- LIG1 (DNA ligase 1)
- B3GNT1
- HMMR (hyaluronan mediated motility receptor)
- CHEK2 (checkpoint kinase 2)
- CDT1 (chromatin licensing and DNA replication factor 1)
- SKP2 (S-phase kinase associated protein 2)
- ATAD2 (ATPase family AAA domain containing 2)
- KIF20A (kinesin family member 20A)
- AURKA (aurora kinase A)
- ESPL1 (extra spindle pole bodies like 1, separase)
- CDC42 (cell division cycle 42)
- EZH2 (enhancer of zeste 2 polycomb repressive complex 2 subunit)
- P3H2 (prolyl 3-hydroxylase 2)
- OIP5 (Opa interacting protein 5)
- CXCL12 (C-X-C motif chemokine ligand 12)
- EPHX1 (epoxide hydrolase 1)
- SLC26A2 (solute carrier family 26 member 2)
- CCNB2 (cyclin B2)
- IGL (immunoglobulin lambda locus)
- IGFBP5 (insulin like growth factor binding protein 5)
- FGA (fibrinogen alpha chain)
- DTL (denticleless E3 ubiquitin protein ligase adapter)
- RNASEH2A (ribonuclease H2 subunit A)
- PLK4 (polo like kinase 4)
- RPA3 (replication protein A3)
- NREP (neuronal regeneration related protein)
- BIRC5 (baculoviral IAP repeat containing 5)
- SUV39H1 (SUV39H1 histone lysine methyltransferase)
- PECR (peroxisomal trans-2-enoyl-CoA reductase)
- KDELR3 (KDEL endoplasmic reticulum protein retention receptor 3)
- TK1 (thymidine kinase 1)
- ZWINT (ZW10 interacting kinetochore protein)
- ITM2C (integral membrane protein 2C)
- P4HB (prolyl 4-hydroxylase subunit beta)
- NUCB2 (nucleobindin 2)
- KIFC1 (kinesin family member C1)
- PON3 (paraoxonase 3)
- ID3 (inhibitor of DNA binding 3)
- CKB (creatine kinase B)
- DSCC1 (DNA replication and sister chromatid cohesion 1)
- SORL1 (sortilin related receptor 1)
- ID1 (inhibitor of DNA binding 1)
- RAD51AP1 (RAD51 associated protein 1)
- RIDA (reactive intermediate imine deaminase A)
- SULF1 (sulfatase 1)
- CLU (clusterin)
- BUB1 (BUB1 mitotic checkpoint serine/threonine kinase)
- GAMT (guanidinoacetate N-methyltransferase)
- UBE2C (ubiquitin conjugating enzyme E2 C)
- MSH2 (mutS homolog 2)
- NDC80 (NDC80 kinetochore complex component)
- TYMS (thymidylate synthetase)
- PCLAF (PCNA clamp associated factor)
- RFC3 (replication factor C subunit 3)
- NCAPG2 (non-SMC condensin II complex subunit G2)
- POLE2 (DNA polymerase epsilon 2, accessory subunit)
- CENPA (centromere protein A)
- ELP5 (elongator acetyltransferase complex subunit 5)
- NR2F1 (nuclear receptor subfamily 2 group F member 1)
- PLK1 (polo like kinase 1)
- ORM1 (orosomucoid 1)
- CCNA2 (cyclin A2)
- GINS1 (GINS complex subunit 1)
- CDKN3 (cyclin dependent kinase inhibitor 3)
- ASF1B (anti-silencing function 1B histone chaperone)
- C4BPA (complement component 4 binding protein alpha)
- CDC6 (cell division cycle 6)
- TPD52L1 (TPD52 like 1)
- TUBB (tubulin beta class I)
- RAD51 (RAD51 recombinase)
- MCM10 (minichromosome maintenance 10 replication initiation factor)
- CSRP1 (cysteine and glycine rich protein 1)
- DEPTOR (DEP domain containing MTOR interacting protein)
- KANK1 (KN motif and ankyrin repeat domains 1)
- PXMP2 (peroxisomal membrane protein 2)
- EREG (epiregulin)

Gene list: LJP006 HEPG2 24H-JW-7-24-1-10
